# alfuzosin-5242

Organism: Homo sapiens
Source: Harmonizome dataset CMAP Signatures of Differentially Expressed Genes for Small Molecules
Set type: small molecule perturbation
Association: gene-small molecule associations by differential expression of gene following small molecule perturbation
Measurement: gene expression by microarray

Increased expression (98):
- WNT10B (Wnt family member 10B)
- CTSF (cathepsin F)
- VRTN (vertebrae development associated)
- NUPR1 (nuclear protein 1, transcriptional regulator)
- PTCRA (pre T cell antigen receptor alpha)
- DCAF4 (DDB1 and CUL4 associated factor 4)
- THSD4 (thrombospondin type 1 domain containing 4)
- KCNMB1 (potassium calcium-activated channel subfamily M regulatory beta subunit 1)
- CD79B (CD79b molecule)
- MST1 (macrophage stimulating 1)
- GNA14 (G protein subunit alpha 14)
- CRAT (carnitine O-acetyltransferase)
- ADAM22 (ADAM metallopeptidase domain 22)
- ZC2HC1C (zinc finger C2HC-type containing 1C)
- NFATC1 (nuclear factor of activated T cells 1)
- S100B (S100 calcium binding protein B)
- PRKACG (protein kinase cAMP-activated catalytic subunit gamma)
- PTPN11 (protein tyrosine phosphatase non-receptor type 11)
- CLCN4 (Cl-/H+ antiporter 4)
- AKAP6 (A-kinase anchoring protein 6)
- SNCA (synuclein alpha)
- ZNF37BP (zinc finger protein 37B, pseudogene)
- MCAM (melanoma cell adhesion molecule)
- ZNF407 (zinc finger protein 407)
- PLCL2 (phospholipase C like 2)
- COL14A1 (collagen type XIV alpha 1 chain)
- KRT37 (keratin 37)
- MEG3 (maternally expressed 3)
- SLC39A9 (solute carrier family 39 member 9)
- PLSCR4 (phospholipid scramblase 4)
- ARNT (aryl hydrocarbon receptor nuclear translocator)
- VAMP1 (vesicle associated membrane protein 1)
- AKAP7 (A-kinase anchoring protein 7)
- GGT1 (gamma-glutamyltransferase 1)
- KSR1 (kinase suppressor of ras 1)
- PEAK1 (pseudopodium enriched atypical kinase 1)
- TMLHE (trimethyllysine hydroxylase, epsilon)
- CFAP70 (cilia and flagella associated protein 70)
- DMP1 (dentin matrix acidic phosphoprotein 1)
- SDC3 (syndecan 3)
- PWAR5 (Prader Willi/Angelman region RNA 5)
- MDM2 (MDM2 proto-oncogene)
- SNAP25 (synaptosome associated protein 25)
- MPL (MPL proto-oncogene, thrombopoietin receptor)
- RAC2 (Rac family small GTPase 2)
- RPLP2 (ribosomal protein lateral stalk subunit P2)
- EPX (eosinophil peroxidase)
- NDUFA2 (NADH:ubiquinone oxidoreductase subunit A2)
- CASP2 (caspase 2)
- CCRL2 (C-C motif chemokine receptor like 2)
- KCNH2 (potassium voltage-gated channel subfamily H member 2)
- PLAT (plasminogen activator, tissue type)
- H2AC14 (H2A clustered histone 14)
- PIK3R5 (phosphoinositide-3-kinase regulatory subunit 5)
- HEY2 (hes related family bHLH transcription factor with YRPW motif 2)
- SLC12A4 (solute carrier family 12 member 4)
- DIAPH2-AS1 (DIAPH2 antisense RNA 1)
- ZFHX2 (zinc finger homeobox 2)
- TIMP3 (TIMP metallopeptidase inhibitor 3)
- UNC119 (unc-119 lipid binding chaperone)
- NPY6RP (neuropeptide Y receptor Y6, pseudogene)
- CHST5 (carbohydrate sulfotransferase 5)
- PML (PML nuclear body scaffold)
- PRB1 (proline rich protein BstNI subfamily 1)
- CTIF (cap binding complex dependent translation initiation factor)
- LRCH4 (leucine rich repeats and calponin homology domain containing 4)
- MAPK8IP3 (mitogen-activated protein kinase 8 interacting protein 3)
- TNFSF10 (TNF superfamily member 10)
- ARFGEF2 (ARF guanine nucleotide exchange factor 2)
- ELAVL3 (ELAV like RNA binding protein 3)
- EFNB3 (ephrin B3)
- FBXO41 (F-box protein 41)
- CD300C (CD300c molecule)
- CADM3 (cell adhesion molecule 3)
- NR4A2 (nuclear receptor subfamily 4 group A member 2)
- PRKCA (protein kinase C alpha)
- RDH8 (retinol dehydrogenase 8)
- SIX3 (SIX homeobox 3)
- FABP3 (fatty acid binding protein 3)
- PDK4 (pyruvate dehydrogenase kinase 4)
- PIP5K1A (phosphatidylinositol-4-phosphate 5-kinase type 1 alpha)
- ARSD (arylsulfatase D)
- PCDH17 (protocadherin 17)
- NFKBIL1 (NFKB inhibitor like 1)
- LAG3 (lymphocyte activating 3)
- MATN1 (matrilin 1)
- DMXL2 (Dmx like 2)
- HCG4 (HLA complex group 4)
- AKT2 (AKT serine/threonine kinase 2)
- OR7A5 (olfactory receptor family 7 subfamily A member 5)
- ADAM23 (ADAM metallopeptidase domain 23)
- IRS2 (insulin receptor substrate 2)
- NBR2 (neighbor of BRCA1 lncRNA 2)
- SLCO2A1 (solute carrier organic anion transporter family member 2A1)
- CD22 (CD22 molecule)
- GRIK5 (glutamate ionotropic receptor kainate type subunit 5)
- RASGRF1 (Ras protein specific guanine nucleotide releasing factor 1)
- PPFIBP2 (PPFIB scaffold protein 2)

Decreased expression (98):
- CLGN (calmegin)
- HMOX1 (heme oxygenase 1)
- PHC1 (polyhomeotic homolog 1)
- AMT (aminomethyltransferase)
- ZNF34 (zinc finger protein 34)
- NUDT18 (nudix hydrolase 18)
- MAP1S (microtubule associated protein 1S)
- MICAL3 (microtubule associated monooxygenase, calponin and LIM domain containing 3)
- PCDHB13 (protocadherin beta 13)
- IGSF1 (immunoglobulin superfamily member 1)
- ITGA2 (integrin subunit alpha 2)
- ALPK1 (alpha kinase 1)
- F2R (coagulation factor II thrombin receptor)
- VPS9D1 (VPS9 domain containing 1)
- CD302 (CD302 molecule)
- TRIM21 (tripartite motif containing 21)
- SLC46A3 (solute carrier family 46 member 3)
- ZC3H3 (zinc finger CCCH-type containing 3)
- TWF2 (twinfilin actin binding protein 2)
- TRAF6 (TNF receptor associated factor 6)
- OTUB2 (OTU deubiquitinase, ubiquitin aldehyde binding 2)
- LAMB3 (laminin subunit beta 3)
- PARD6A (par-6 family cell polarity regulator alpha)
- TMEM242 (transmembrane protein 242)
- PRODH (proline dehydrogenase 1)
- GK3 (glycerol kinase 3)
- SLC8B1 (solute carrier family 8 member B1)
- RALGPS2 (Ral GEF with PH domain and SH3 binding motif 2)
- ADRA2C (adrenoceptor alpha 2C)
- LMO2 (LIM domain only 2)
- GALNT12 (polypeptide N-acetylgalactosaminyltransferase 12)
- LYPLA2P1 (LYPLA2 pseudogene 1)
- CES3 (carboxylesterase 3)
- YY2 (YY2 transcription factor)
- RHBDD3 (rhomboid domain containing 3)
- FFAR2 (free fatty acid receptor 2)
- ETV6 (ETS variant transcription factor 6)
- CRYBB2P1 (crystallin beta B2 pseudogene 1)
- ABLIM3 (actin binding LIM protein family member 3)
- TMEM132A (transmembrane protein 132A)
- IFI6 (interferon alpha inducible protein 6)
- MCC (MCC regulator of Wnt signaling pathway)
- EFHD2 (EF-hand domain family member D2)
- MACF1 (microtubule actin crosslinking factor 1)
- PLEKHB1 (pleckstrin homology domain containing B1)
- PCDHA5 (protocadherin alpha 5)
- PTTG3P (pituitary tumor-transforming 3, pseudogene)
- PYCR3 (pyrroline-5-carboxylate reductase 3)
- MAP3K6 (mitogen-activated protein kinase kinase kinase 6)
- ARHGDIB (Rho GDP dissociation inhibitor beta)
- FRK (fyn related Src family tyrosine kinase)
- APBB3 (amyloid beta precursor protein binding family B member 3)
- DMTN (dematin actin binding protein)
- CA11 (carbonic anhydrase 11 (inactive))
- MPI (mannose phosphate isomerase)
- LOC100272216
- GNAZ (G protein subunit alpha z)
- GNG3 (G protein subunit gamma 3)
- DIP2A (DIP2 acetate--CoA ligase A)
- MAST3 (microtubule associated serine/threonine kinase 3)
- RNF31 (ring finger protein 31)
- KIAA0319L (KIAA0319 like)
- CHKB (choline kinase beta)
- ARHGAP10 (Rho GTPase activating protein 10)
- FANCE (FA complementation group E)
- SPIDR (scaffold protein involved in DNA repair)
- MRM1 (mitochondrial rRNA methyltransferase 1)
- BTBD2 (BTB domain containing 2)
- KRT8P12 (keratin 8 pseudogene 12)
- VLDLR (very low density lipoprotein receptor)
- IDI2-AS1 (IDI2 antisense RNA 1)
- FGF13 (fibroblast growth factor 13)
- GUSBP3 (GUSB pseudogene 3)
- ABHD18 (abhydrolase domain containing 18)
- RPL23AP32 (ribosomal protein L23a pseudogene 32)
- STRN (striatin)
- DRC9 (dynein regulatory complex subunit 9)
- S100A7 (S100 calcium binding protein A7)
- MXD3 (MAX dimerization protein 3)
- PACS1 (phosphofurin acidic cluster sorting protein 1)
- IPO13 (importin 13)
- DDX54 (DEAD-box helicase 54)
- STBD1 (starch binding domain 1)
- CLCN2 (chloride voltage-gated channel 2)
- NUP62CL (nucleoporin 62 C-terminal like)
- WDR4 (WDR4 tRNA N7-guanosine methyltransferase non-catalytic subunit)
- B4GALT2 (beta-1,4-galactosyltransferase 2)
- TRIM36 (tripartite motif containing 36)
- CHML (CHM like Rab escort protein)
- CGA (glycoprotein hormones, alpha polypeptide)
- ZNF573 (zinc finger protein 573)
- ZNF652 (zinc finger protein 652)
- SYNGR3 (synaptogyrin 3)
- HERC6 (HECT and RLD domain containing E3 ubiquitin protein ligase family member 6)
- GINS4 (GINS complex subunit 4)
- IPO8 (importin 8)
- RAB36 (RAB36, member RAS oncogene family)
- TEP1 (telomerase associated protein 1)
